Silenced gene: COG4
Species: Homo sapiens
Database: CM4AI KOLF21J CRISPRi Gene Perturbation Atlas, Harmonizome

Up-regulated genes (253):
HIVEP3, ELL3, KCNH4, ELFN2, MASP1, ATAD3C, C19orf84, B3GNT6, AMY1C, LHX2, AKR1D1, HFE, CBFA2T2, CCND3, GP1BA, CDH23, IKBKG, HCN3, MOK, CYP2C8, SCART1, CCDC88B, DNAH3, BEGAIN, AKAP3,
WDR48, TCAIM, POTEI, PEX12, CCDC87, RPH3A, PLLP, TFAP2E, KCNK17, RLN1, FBLN5, TEX11, TMEM200C, UVSSA, SDS, SELENOS, MYH3, CSF1, EML3, GJB4, DNAJB7, ZDHHC11B, ELFN1, PAN2, CBX8,
TAFA1, ZNF175, MON1A, DIO1, ACTL8, ADM2, SEPTIN4, TMTC3, CMBL, CFAP96, GRAMD2A, GUCY2F, TTLL11, RS1, ACOX2, ZNF169, TSHR, CEP19, FLACC1, IQCC, TRAPPC14, CRB2, SOX8, TBC1D10A, BMP2K,
IFI16, CHIT1, TMOD4, RIN2, LRRC36, SPRN, DPCD, NELFCD, GUSB, PNMA8C, ZNF845, HTR3E, CCDC197, ERICH2, GRIN3B, FGF20, HGF, C5orf22, ISM2, SLC26A3, RAC2, OSBPL7, CD34, MFSD6L, LEAP2,
CACNA1E, ZCCHC12, COL2A1, SNX31, TOX2, CATSPER4, FCF1, CDV3, RNF212B, PXT1, SAXO5, FBXO15, STK31, CTHRC1, C1QTNF3, PDZD7, GTF2A1L, ZNF823, LYNX1, ACTR3C, MARCHF9, ZNF653, RHBDD3, ZNF547, CXCR5,
ACTR1B, ZNF324, JHY, DKK2, BTBD19, CES4A, SUMO4, ACADL, CCDC152, SHBG, CYB5R2, DNAH12, TNFRSF19, FHIP2B, ATP6V0A4, NSG2, IFIT1B, RNF103, RIIAD1, SLC10A4, SLC8B1, PARP12, CSF1R, RNF152, SLC52A1,
CCNT1, ARSA, SLC2A6, RSPH10B2, RNF167, MOV10L1, GAS1, CPED1, MIEF2, CFAP161, CCM2L, CREG2, INCA1, KCNMB1, SCAMP4, C11orf96, ZNF223, NPIPB11, TMEM234, FOXN4, SMKR1, NUP214, CDH12, OSCAR, CAMKK2,
KCND1, ACSL1, GATA4, KCNA2, NCDN, CCDC110, KLK5, DIS3L2, CUEDC2, SPTBN5, HCLS1, CAV3, SNX15, TNC, SAMD12, KCNAB1, KCNH6, SERGEF, RXFP1, FAM229A, SMAD6, GP6, PCDHGA4, CCDC70, REEP4,
CSMD3, ACSM3, TDRD12, RHBDL1, C2CD4B, AKR7L, LCAT, ADGRA1, FOXL2NB, EFCAB3, SCARF1, BMP1, IAPP, WBP2NL, BTNL9, DYNC1H1, PRB3, FAM43B, AGT, H2BC10, MRM1, IER5L, MORC2, TECTA, FAM209B,
RHPN1, ASB18, NXT2, RABGGTA, KLK1, VPS9D1, LRRC31, TBX19, ABHD15, GFI1B, LRRIQ1, PCDHA11, EFCC1, ASGR2, PRRT4, PCDHB9, MAPK10, MXD3, CCNA1, S100Z, GABRA4, OR6A2, ZNF548, SAMD14, LAMTOR5,
ACVRL1, MXRA8, POPDC2
